# BRD-A15297126_FLUOCINONIDE_MCF7_6.0_h_10.0_um

Organism: Homo sapiens
Source: Harmonizome dataset LINCS L1000 CMAP Signatures of Differentially Expressed Genes for Small Molecules
Set type: small molecule perturbation
Association: gene-small molecule associations by differential expression of gene following small molecule perturbation
Measurement: gene expression by L1000 assay

Increased expression (11):
FASN, GALNT10, IFITM1, MACF1, MTA1, MYB, PTGES, PXDN, SLC27A2, STC2, UGDH

Decreased expression (8):
MSLN, BTG3, 1060P11.3, GPM6B, TUSC3, A2M, ANXA1, PTGDS
